Gene list: BRD-K83194053_4-(2-(6-chloroquinazolin-4-ylamino)ethyl)phenol CU-00000000029-2_A549_6.0_h_10.0_um
Species: Homo sapiens
Database: Harmonizome dataset LINCS L1000 CMAP Signatures of Differentially Expressed Genes for Small Molecules
Set type: small molecule perturbation
Association: gene-small molecule associations by differential expression of gene following small molecule perturbation
Measurement: gene expression by L1000 assay

Increased expression (77):
- ASS1 (argininosuccinate synthase 1)
- MT1E (metallothionein 1E)
- GATA6 (GATA binding protein 6)
- DNAJC12 (DnaJ heat shock protein family (Hsp40) member C12)
- EFEMP1 (EGF-like fibulin extracellular matrix protein 1)
- LDOC1 (LDOC1 regulator of NFKB signaling)
- MT2A (metallothionein 2A)
- GADD45B (growth arrest and DNA damage inducible beta)
- RHOB (ras homolog family member B)
- UPP1 (uridine phosphorylase 1)
- AREG (amphiregulin)
- CTTN (cortactin)
- TRAF5 (TNF receptor associated factor 5)
- MT1F (metallothionein 1F)
- SERPINB2 (serpin family B member 2)
- DKK3 (dickkopf Wnt signaling pathway inhibitor 3)
- GADD45A (growth arrest and DNA damage inducible alpha)
- S100P (S100 calcium binding protein P)
- SERPINE1 (serpin family E member 1)
- PLAU (plasminogen activator, urokinase)
- INHBA (inhibin subunit beta A)
- MMP1 (matrix metallopeptidase 1)
- THBS2 (thrombospondin 2)
- F3 (coagulation factor III, tissue factor)
- THBS1 (thrombospondin 1)
- ARHGAP29 (Rho GTPase activating protein 29)
- ATF4 (activating transcription factor 4)
- CAMK2N1 (calcium/calmodulin dependent protein kinase II inhibitor 1)
- ALDOB (aldolase, fructose-bisphosphate B)
- PAH (phenylalanine hydroxylase)
- GATM (glycine amidinotransferase)
- CHST15 (carbohydrate sulfotransferase 15)
- ADAMTS1 (ADAM metallopeptidase with thrombospondin type 1 motif 1)
- PEG3 (paternally expressed 3)
- POLR2I (RNA polymerase II subunit I)
- 1060P11.3
- KLF4 (KLF transcription factor 4)
- SHMT2 (serine hydroxymethyltransferase 2)
- SRSF6 (serine and arginine rich splicing factor 6)
- PLAT (plasminogen activator, tissue type)
- TSC22D3 (TSC22 domain family member 3)
- PHLDA1 (pleckstrin homology like domain family A member 1)
- ALB (albumin)
- HK2 (hexokinase 2)
- FHL2 (four and a half LIM domains 2)
- TIPARP (TCDD inducible poly(ADP-ribose) polymerase)
- HERPUD1 (homocysteine inducible ER protein with ubiquitin like domain 1)
- LMCD1 (LIM and cysteine rich domains 1)
- SLCO4A1 (solute carrier organic anion transporter family member 4A1)
- MT1G (metallothionein 1G)
- DDIT4 (DNA damage inducible transcript 4)
- TRIB3 (tribbles pseudokinase 3)
- MT1X (metallothionein 1X)
- ALDH6A1 (aldehyde dehydrogenase 6 family member A1)
- FXYD2 (FXYD domain containing ion transport regulator 2)
- PALLD (palladin, cytoskeletal associated protein)
- MGLL (monoglyceride lipase)
- S100A14 (S100 calcium binding protein A14)
- MT1M (metallothionein 1M)
- EREG (epiregulin)
- PRUNE2 (prune homolog 2 with BCH domain)
- CDC42BPA (CDC42 binding protein kinase alpha)
- RRAGD (Ras related GTP binding D)
- ATF3 (activating transcription factor 3)
- TUBA1A (tubulin alpha 1a)
- TMEM176B (transmembrane protein 176B)
- NEAT1 (nuclear paraspeckle assembly transcript 1)
- DEPP1 (DEPP autophagy regulator 1)
- RAP1GAP (RAP1 GTPase activating protein)
- SDC4 (syndecan 4)
- UGCG (UDP-glucose ceramide glucosyltransferase)
- MLF1 (myeloid leukemia factor 1)
- IGFBP7 (insulin like growth factor binding protein 7)
- ASNS (asparagine synthetase (glutamine-hydrolyzing))
- ACAT1 (acetyl-CoA acetyltransferase 1)
- STC2 (stanniocalcin 2)
- PCK2 (phosphoenolpyruvate carboxykinase 2, mitochondrial)

Decreased expression (34):
- CDC42EP4 (CDC42 effector protein 4)
- ANKRD10 (ankyrin repeat domain 10)
- C6orf62 (chromosome 6 open reading frame 62)
- EGFL6 (EGF like domain multiple 6)
- GJA1 (gap junction protein alpha 1)
- NEFH (neurofilament heavy chain)
- CDC25A (cell division cycle 25A)
- CXCL14 (C-X-C motif chemokine ligand 14)
- SFRP4 (secreted frizzled related protein 4)
- AQP3 (aquaporin 3 (Gill blood group))
- SPON1 (spondin 1)
- PBX3 (PBX homeobox 3)
- DUSP22 (dual specificity phosphatase 22)
- CCDC86 (coiled-coil domain containing 86)
- STAT3 (signal transducer and activator of transcription 3)
- LASP1 (LIM and SH3 protein 1)
- DNAJA1 (DnaJ heat shock protein family (Hsp40) member A1)
- MLEC (malectin)
- C2CD2 (C2 calcium dependent domain containing 2)
- TRIM22 (tripartite motif containing 22)
- EIF1AY (eukaryotic translation initiation factor 1A Y-linked)
- MAP2K6 (mitogen-activated protein kinase kinase 6)
- KIF20A (kinesin family member 20A)
- KANK1 (KN motif and ankyrin repeat domains 1)
- TRIM14 (tripartite motif containing 14)
- PSIP1 (PC4 and SRSF1 interacting protein 1)
- PERP (p53 apoptosis effector related to PMP22)
- MARCKS (myristoylated alanine rich protein kinase C substrate)
- UBE3C (ubiquitin protein ligase E3C)
- GLIPR1 (GLI pathogenesis related 1)
- FASTKD5 (FASTK mitochondrial RNA regulator 5)
- RAB4A (RAB4A, member RAS oncogene family)
- ATF5 (activating transcription factor 5)
- NFKBIA (NFKB inhibitor alpha)
